Gene set: Islets Brefeldin Golgi Stress GSE152615 1
Species: Homo sapiens
Database: Enrichr library RNAseq Automatic GEO Signatures Human
Study: GSE152615
Set type: genes differentially expressed between conditions of a GEO RNA-seq study

Up-regulated or higher (250):
AKAP17A, AKT1S1, ALDH18A1, ALDH1L2, ALKBH5, ANKRD42, APBB3, ARF4, ARFGAP1, ARMCX1, ASCC2, ATAD3A, ATF3, ATF6, ATG101, ATG13, BAG5, BAP1, BBOF1, BCAS2, BET1L, BLZF1, BRIX1, BSDC1, C11orf24,
C17orf107, C2CD2L, CALCOCO1, CBX4, CCDC149, CCDC174, CCDC9, CDK2AP2, CEP43, CEP70, CEP76, CEP95, CFAP91, CNOT9, COASY, COG6, COQ10B, CPAP, CREB3, CRIPT, CWC25, CYB561D2, CYB5D1, CYCS, DDX42,
DEDD2, DERL1, DERL3, DESI1, DHDDS, DNAJA3, DNAJC25, DNAL1, DPAGT1, DPH2, DPH7, DPP9, E2F4, EAF2, ERCC5, FAM156A, FAM8A1, FARSA, FTSJ1, GAK, GNL2, GNL3, GOLGA2, GOLGA3, GOLGA5,
GON7, GOSR1, GOSR2, GOT1, GPR107, GPT2, GTF2F1, GZF1, HERPUD1, HLA-L, HM13, HSP90B1, HSPA5, HSPA9, HYOU1, IFRD1, IFT20, IKBIP, IMP4, INTS6, IQSEC2, IRGQ, ISG20L2, JMJD6, JMY,
KDELR2, KDELR3, KDM6B, KIAA0513, KRT10, LARP1B, LINC02693, LONP1, LZTFL1, MAGOH, MANF, MAP1LC3B, MAX, MED10, MEN1, MFSD2A, MNT, MOGS, MPC1, MPHOSPH10, MSTO1, MSTO2P, MYBBP1A, NARS1, NAT9,
NCDN, NDEL1, NEURL4, NOL6, NOLC1, NPRL2, NRBF2, NUB1, NXT1, ODF2, OGFOD1, ORMDL3, OSBPL2, OXNAD1, P4HB, PCNX3, PGAM5, PGM3, PHF20L1, PI4K2A, PMM2, PNO1, PNPLA2, PNPLA8, POFUT2,
POLE3, POLR3D, POLR3E, PPP1R11, PPP1R15A, PPP2R5B, PPRC1, PRKAR2A, PRNP, PYCR1, PYGB, RAD1, RALA, RASSF1, RBKS, RECQL4, RIOX2, RPGRIP1L, RRP12, RTL10, SART1, SCFD2, SCYL1, SEC13, SELENOK,
SELENOS, SERP1, SETD1A, SGTA, SIAH2, SIKE1, SKIC2, SLC25A38, SLC31A1, SLC35A2, SLC35E1, SLC37A3, SLC38A12, SLC39A7, SLC7A6, SMPD4, SMYD5, SRA1, SRP54, SRPRA, SRPRB, SRRT, STC2, STX5, SUPV3L1,
SYVN1, TAF13, TARS3, TBC1D15, TIMM44, TMCO1, TMEM120B, TMEM248, TMEM263, TMEM39A, TMEM41B, TMX2, TOMM5, TOP3A, TOX4, TPD52L2, TRIM24, TRMT6, TSN, TULP3, TUSC2, UBE2B, UBE2M, UBIAD1, UFM1,
USP36, VPS53, WDR55, WHR1, WIPI1, YIF1A, YPEL4, YRDC, YTHDF1, ZCCHC7, ZFAND2A, ZFPL1, ZNF140, ZNF222, ZNF229, ZNF263, ZNF331, ZNF384, ZNF550, ZNF587, ZNF598, ZNF70, ZNF791, ZNRD2, ZXDC

Down-regulated or lower (250):
ABCC6P1, ABCC8, ABI3, ABLIM1, ACLY, ACVR1B, ACVRL1, ADAMTS2, AMPH, ANGPTL2, ANP32A, AOX1, ARHGAP24, ARHGEF3, ARPIN, ATOH8, ATP2A3, ATP6V0E1, AZIN2, B3GNT8, B4GALNT3, BAHCC1, BCL2L1, BHLHE40, BMF,
BMP5, C14orf93, C1QL1, C22orf42, CA4, CABLES1, CABP7, CADM1, CASR, CD302, CD82, CD93, CDKN1C, CEACAM1, CFC1, CHD3, CHDH, CHST11, CNP, COL27A1, COTL1, COXFA4L3, CRACDL, CUEDC1, CXCR4,
CXXC5, CYGB, CYP27A1, CYP2J2, DBI, DENND2B, DHRS2, DLG2, DLL4, DOCK6, DPYSL3, EBPL, ECSCR, EEPD1, EFHD2, EFR3B, ELMO1, ENG, EPB41L1, EPSTI1, ERG, ERICH5, ETV1, EVL, FGGY,
FHOD3, FLT1, FUCA2, GAS2L1, GCK, GDA, GDF11, GJD2, GLIPR2, GLRA1, GLT8D2, GM2A, GPD1, GPR4, GPX2, GRIA4, GSN, GSTK1, H3-3A, HDAC1, HERC6, HGD, HIBADH, HIC1, HIP1R,
HLA-E, HMGB1, HMGB3, HNF4A, HS6ST1, HYAL2, IFIT1, IL20RA, INPP5E, INS, ISLR, JADE2, KAT2A, KAZN, KDR, KLHDC8A, LAMA5, LAPTM4B, LGMN, LLGL1, LLGL2, LPCAT3, LRFN4, LRIG3, LRRC20,
LRRC32, LSAMP, MAF, MAFA, MAFB, MAP1A, MAP3K6, MARCHF2, MCHR1, MECOM, MEIS1, MEST, MGST2, MIIP, MMRN1, MSRB2, MTA3, MXRA7, MYT1L, NAV1, NBEAL2, NDRG1, NLRP1, NOTCH3, NQO1,
NRBP2, NSMF, OAS1, OLFM2, OLIG1, OSGEPL1, PAFAH1B3, PALM2AKAP2, PARP9, PCDH7, PCDHGC3, PDE9A, PDX1, PITPNM2, PKM, PLCG1, PLCH1, PLEKHA6, PLEKHG2, PLEKHG3, PLK2, PLVAP, PLXDC1, PLXND1, PRELP,
PRKAR2B, PRKCD, PRKCQ, PRR15L, PSD4, PTK7, PTMS, RAB15, RAB31, RAP1GAP2, RASSF5, RIN2, RP11-217O12.1, RXRG, SAMD1, SAMD11, SCD5, SCGN, SDC2, SELENON, SELENOW, SEMA3F, SEMA4B, SEPTIN8, SERF1B,
SIX2, SLC16A2, SLC2A12, SLC2A4RG, SLC30A8, SLC4A8, SLCO3A1, SMAD7, SNCB, SNN, SOD1, SORBS2, SPTBN2, STAB1, STAT6, STING1, SULF2, TAGLN3, TAMALIN, TCAF1, TCF4, THBS1, TIMP2, TIMP3, TKFC,
TLE2, TLE3, TMEM131L, TMEM14A, TMEM150C, TMEM229B, TMEM26, TMEM37, TMT1A, TRERF1, TUBA1A, UBTD1, UBTF, UNC5C, VOPP1, VSTM2L, VWA1, WNK2, WNT4, ZMYM3, ZNF395, ZNF462, ZNF608, ZNF618, ZNF827
